# DCLK1

Organism: Homo sapiens
Source: Harmonizome dataset LINCS L1000 CMAP CRISPR Knockout Consensus Signatures
Set type: gene perturbation
Association: gene-gene associations by differential expression of gene A following perturbation of gene B
Measurement: gene expression by L1000 assay

doublecortin-like kinase 1. This gene encodes a member of the protein kinase superfamily and the doublecortin family. The protein encoded by this gene contains two N-terminal doublecortin domains, which bind microtubules and regulate microtubule polymerization, a C-terminal serine/threonine protein kinase domain, which shows substantial homology to Ca2+/calmodulin-dependent protein kinase, and a serine/proline-rich domain in between the doublecortin and the protein kinase domains, which mediates multiple protein-protein interactions. The microtubule-polymerizing activity of the encoded protein is independent of its protein kinase activity. The encoded protein is involved in several different cellular processes, including neuronal migration, retrograde transport, neuronal apoptosis and neurogenesis. This gene is up-regulated by brain-derived neurotrophic factor and associated with memory and general cognitive abilities. Multiple transcript variants generated by two alternative promoter usage and alternative splicing have been reported, but the full-length nature and biological validity of some variants have not been defined. These variants encode different isoforms, which are differentially expressed and have different kinase activities.[provided by RefSeq, Sep 2010] (NCBI Entrez Gene Database, 9201)

Increased expression (250):
CA2, PCNA, AKR1C3, KRT18, BMP2, POU2AF1, MMP7, C3, NCK1, THBS2, CDC20, GNA11, COL15A1, NT5E, PRNP, RFC5, CAV1, CLDND1, ALDH1A1, GABRP, KLK10, MFAP5, CCP110, HHEX, TRIM22,
ASS1, BIRC3, ZBTB35, KRT17, CILP, HACD3, KRT19, MT1E, INSR, EXOC5, PMM2, TRAM1, CLEC11A, TFAP2C, PDGFRL, FABP4, ANXA4, CXCL9, TMEM135, CD9, NAT1, TMEM176B, C1S, GOLM1, IGF2BP3,
MZB1, ADIRF, GCNT3, CAMK2N1, SERPINB9, DEFB1, IGF1, MTUS1, LY96, ABHD3, FNBP1, STK39, RETREG1, PSMD10, CEACAM7, CAV2, PTPRK, CLDN7, MRPL18, ZBED2, BHLHE41, SGPP1, PLAAT3, PPL, ITGA6,
TFPI2, PLAAT4, FGD6, DPT, PCSK5, SYNE3, FZD6, CCN2, ELANE, CXCL13, TM6SF1, PMAIP1, CPE, ADD3, TM9SF3, PXDN, OGN, SMCO4, SPINK1, SFRP1, AKR1C1, IFNGR1, TRIB3, BAMBI, HSD17B2,
IL32, MAVS, CXCL10, DYNLT3, MALL, ASPN, CPOX, TPD52, TYMS, FGFR1, SLC38A1, GAS1, CYB5R2, EPCAM, RNF138, TCF7L2, KRT7, DSTN, PARP2, BIK, IQCK, SLC31A2, MXRA5, MGP, EMC2,
LMAN1, YBX3, TEX10, CITED2, HSPA4L, TAP1, ITIH5, TMEM230, HEATR1, AKR1B10, TMEM70, SLC9D1, RECK, CIAO3, CHAC1, CSNK2A1, TNFAIP6, LIG4, DHRS2, ISLR, AKR1C2, PSAT1, PLBD1, CFB, ANKRD10,
NSFL1C, CLCA4, NDC1, SAV1, TFF1, HOXC6, AGPS, HOXB6, SLPI, GALNT12, PLSCR4, SNX5, RASSF2, PBK, EVI2A, PADI2, MID1IP1, EPS8, JCHAIN, SULT1C2, TWSG1, CCDC68, MEX3D, SCNN1A, KRT15,
CDS2, OSR2, HOXB7, GLG1, CD53, PDE8A, SFRP4, MYOF, KRT8, CX3CR1, ARMC1, RFC4, ARL14, EIF5B, SPTLC1, CP, HLA-F, F2RL1, VNN1, GNAQ, POSTN, IRF1, CFH, GPRC5A, ZNF395,
MYBL1, CMAHP, NHERF1, CXCL1, CEP55, CCK, PLAU, TCP1, BGN, CD58, CDK14, ME2, SMAD2, INHBE, SAP30, EAF2, SYT1, PTGIS, FBN1, ATG5, FADD, GRAMD2B, MYO1C, TAF1D, FAM3C,
KCTD12, PLK1, IMPA1, LAMA3, CMAS, PANK2, EFHD1, SGCE, RABGGTB, PPP1R3C, AHCYL1, TM4SF4, MRPL42, EFNA1, TGIF1, APOB, BSG, PTBP3, MYO5C, FASTKD3, CRK, CFD, SNRPB2, SLC75A1, ATAD2

Decreased expression (250):
AQP3 STK10 TGFBI GNAS AUTS2 LGR5 DACH1 PCP4 PDZRN3 IFI6 CDH2 TYRP1 NEBL ZNF331 LRRN3 RNF43 MEIS2 HEY1 SPRED2 SLC5A6 PHACTR1 BCL11A ATP8A1 QPCT BASP1
RGS1 ACP3 KDM5D CADM1 MEIS1 PRAME UFM1 MAD1L1 LSP1 ZIC1 FOSL2 CANT1 SLC47A1 FCN1 TBX2 CNR1 GPM6A NSG1 SLC25A14 S100B KCNN2 EIF1AY MATN2 TMOD1 SORT1
CUTA RELN NCAM1 DEGS1 NES TUBB2B TMSB15A RPS4Y1 NR4A2 SCD5 P4HA1 LXN MAP3K5 TNC GPR183 TM7SF2 PMEL KCND3 MSRB2 MARCKSL1 ABHD2 RUBCNL CD83 PCCA ARF3
NAV2 GSTA4 TRIB2 BPHL ADAM19 LCP1 TARP TGM2 G3BP1 FASN CFP CLEC7A TBX3 MAP7 CDC42EP3 NNAT PPM1H TIMP4 THBS1 AGTR1 ATP8B1 SIK1 TYR INSM1 THBD
RTN2 CD36 C5AR1 EFNB2 SPINK4 UCP2 OXA1L ADARB1 ENC1 IKBKE DCT NELFCD ZNF160 PCYOX1L DENND5A LAMP5 BCHE SLC16A6 IL1RN LZTS1 NPIPB3 DDIT3 NEDD9 HS3ST3A1 MMP12
COL7A1 EYA1 GUSBP3 ATP2B1 DDX3Y GGH SUCO ATP7A NOTCH2NLA IFITM2 S100A2 PPIF CHST2 TDO2 MAF KANK1 ELOVL5 ANXA6 BCAS3 TMEM158 ATP5F1E SRC CHRNA3 ARB2A PDZD2
CELSR1 CYP39A1 MYO1F LORICRIN NAMPT LTBP1 ASXL2 CTSB FCN3 PIP4K2A PIPOX SH3BP4 BCL2A1 KCNAB2 KCNJ15 SPOCK2 YPEL5 IL10RA MPPED2 FLNC KRT2 FLOT1 ZNF721 DMD SYDE1
KCNJ8 ISL1 CYP1A2 HIGD2A REG1B KAT2B FHOD3 ALPL IFITM3 WLS DNASE1L3 ARG1 CLTB AMPD2 SLC16A4 RHOBTB3 NPTX2 COBLL1 SLC38A10 PHLDA1 MGAT1 PRF1 KLF9 HAUS2 TENM4
NAPA FAM20B BABAM2 NRIP3 ADGRL3 CELP GAPDH QPRT NRCAM FGR TRAF5 LBH SLCO4A1 KLK3 OXSR1 GNAL CXCL14 SH3BGR DSC1 SV2A IL6R SV2C SLC25A13 COCH MT3
GSTO1 SEPTIN9 NDEL1 TNS3 CA14 PKM PRR11 LRBA CD48 RUNDC3B KRT10 GAD1 MLPH PPP1R2 CPB1 TYROBP CBFA2T3 MLANA ALDH1L1 EDNRB ABCA5 BBOX1 PRR7 IL33 FCGBP

Link: https://ncbi.nlm.nih.gov/gene/9201
